Organism: Homo sapiens
Source: Harmonizome dataset Tahoe Therapeutics Tahoe 100M Perturbation Atlas
Set type: drug perturbation
Association: gene-drug perturbation associations by differential expression of gene following drug perturbation
Measurement: gene expression by RNA-seq

Increased expression (100):
- FLNB (filamin B)
- AHNAK (AHNAK nucleoprotein)
- DOCK5 (dedicator of cytokinesis 5)
- ENO1 (enolase 1)
- TRIO (trio Rho guanine nucleotide exchange factor)
- TIMP3 (TIMP metallopeptidase inhibitor 3)
- MYOF (myoferlin)
- SULF1 (sulfatase 1)
- LMO7 (LIM domain 7)
- ITGA2 (integrin subunit alpha 2)
- MTSS1 (MTSS I-BAR domain containing 1)
- MYH9 (myosin heavy chain 9)
- CD44 (CD44 molecule (IN blood group))
- EMP1 (epithelial membrane protein 1)
- ADAMTS16 (ADAM metallopeptidase with thrombospondin type 1 motif 16)
- ITGBL1 (integrin subunit beta like 1)
- PHLDB2 (pleckstrin homology like domain family B member 2)
- ITGA6 (integrin subunit alpha 6)
- NRG1 (neuregulin 1)
- DPYD (dihydropyrimidine dehydrogenase)
- ASPH (aspartate beta-hydroxylase)
- PDLIM5 (PDZ and LIM domain 5)
- UBC (ubiquitin C)
- LAMC1 (laminin subunit gamma 1)
- DDX60L (DExD/H-box 60 like)
- SLC35F3 (solute carrier family 35 member F3)
- KRT17 (keratin 17)
- CAPRIN2 (caprin family member 2)
- ANLN (anillin, actin binding protein)
- GPRC5A (G protein-coupled receptor class C group 5 member A)
- EPB41L1 (erythrocyte membrane protein band 4.1 like 1)
- IL1RAPL1 (interleukin 1 receptor accessory protein like 1)
- ASAP2 (ArfGAP with SH3 domain, ankyrin repeat and PH domain 2)
- MSN (moesin)
- SMAD3 (SMAD family member 3)
- ESYT2 (extended synaptotagmin 2)
- OSMR (oncostatin M receptor)
- ITCH (itchy E3 ubiquitin protein ligase)
- ATP2B4 (ATPase plasma membrane Ca2+ transporting 4)
- NAMPT (nicotinamide phosphoribosyltransferase)
- AKAP13 (A-kinase anchoring protein 13)
- CRIM1 (cysteine rich transmembrane BMP regulator 1)
- LNPEP (leucyl and cystinyl aminopeptidase)
- BCL2L1 (BCL2 like 1)
- ACTN4 (actinin alpha 4)
- EZR (ezrin)
- CTNNA1 (catenin alpha 1)
- ANO1 (anoctamin 1)
- FUT8 (fucosyltransferase 8)
- MBNL1 (muscleblind like splicing regulator 1)
- HSP90AB1 (heat shock protein 90 alpha family class B member 1)
- ANKRD33B (ankyrin repeat domain 33B)
- TGM2 (transglutaminase 2)
- PLEC (plectin)
- NRIP1 (nuclear receptor interacting protein 1)
- ALDH1A3 (aldehyde dehydrogenase 1 family member A3)
- PLAT (plasminogen activator, tissue type)
- ANXA2 (annexin A2)
- CD55 (CD55 molecule (Cromer blood group))
- PALM2AKAP2 (PALM2 and AKAP2 fusion)
- MACF1 (microtubule actin crosslinking factor 1)
- CEMIP (cell migration inducing hyaluronidase 1)
- ST3GAL6 (ST3 beta-galactoside alpha-2,3-sialyltransferase 6)
- GLG1 (golgi glycoprotein 1)
- CANX (calnexin)
- NAV2 (neuron navigator 2)
- MECOM (MDS1 and EVI1 complex locus)
- APLP2 (amyloid beta precursor like protein 2)
- NCOR2 (nuclear receptor corepressor 2)
- FOXP1 (forkhead box P1)
- CMIP (c-Maf inducing protein)
- KTN1 (kinectin 1)
- ITSN1 (intersectin 1)
- DOCK4 (dedicator of cytokinesis 4)
- PPFIBP1 (PPFIB scaffold protein 1)
- PKM (pyruvate kinase M1/2)
- RAI14 (retinoic acid induced 14)
- CDC42BPA (CDC42 binding protein kinase alpha)
- NCOA3 (nuclear receptor coactivator 3)
- ITGB4 (integrin subunit beta 4)
- MCL1 (MCL1 apoptosis regulator, BCL2 family member)
- ALCAM (activated leukocyte cell adhesion molecule)
- HSPG2 (heparan sulfate proteoglycan 2)
- SLTM (SAFB like transcription modulator)
- DOCK9 (dedicator of cytokinesis 9)
- NAB1 (NGFI-A binding protein 1)
- APP (amyloid beta precursor protein)
- BCAR3 (BCAR3 adaptor protein, NSP family member)
- PGK1 (phosphoglycerate kinase 1)
- RERE (arginine-glutamic acid dipeptide repeats)
- EGFR (epidermal growth factor receptor)
- ARL6IP1 (ARL6 interacting reticulophagy regulator 1)
- TPM3 (tropomyosin 3)
- TNS3 (tensin 3)
- EXOC6B (exocyst complex component 6B)
- LDHA (lactate dehydrogenase A)
- EEF2 (eukaryotic translation elongation factor 2)
- CD9 (CD9 molecule)
- FNDC3B (fibronectin type III domain containing 3B)
- TPX2 (TPX2 microtubule nucleation factor)

Decreased expression (100):
- TPT1 (tumor protein, translationally-controlled 1)
- RPS6 (ribosomal protein S6)
- RPS8 (ribosomal protein S8)
- MT2A (metallothionein 2A)
- RPLP1 (ribosomal protein lateral stalk subunit P1)
- RPS21 (ribosomal protein S21)
- RPL35A (ribosomal protein L35a)
- RPL11 (ribosomal protein L11)
- RPLP2 (ribosomal protein lateral stalk subunit P2)
- RPS13 (ribosomal protein S13)
- HLA-B (major histocompatibility complex, class I, B)
- RPL37A (ribosomal protein L37a)
- FTL (ferritin light chain)
- RPL37 (ribosomal protein L37)
- RPS24 (ribosomal protein S24)
- RPL34 (ribosomal protein L34)
- RAB7A (RAB7A, member RAS oncogene family)
- RPS19 (ribosomal protein S19)
- GAPDH (glyceraldehyde-3-phosphate dehydrogenase)
- RPS3 (ribosomal protein S3)
- RPS29 (ribosomal protein S29)
- RPS12 (ribosomal protein S12)
- HSPA5 (heat shock protein family A (Hsp70) member 5)
- RPS25 (ribosomal protein S25)
- FTH1 (ferritin heavy chain 1)
- IFIT2 (interferon induced protein with tetratricopeptide repeats 2)
- RPL9 (ribosomal protein L9)
- RPS23 (ribosomal protein S23)
- IFITM3 (interferon induced transmembrane protein 3)
- SQSTM1 (sequestosome 1)
- RPL31 (ribosomal protein L31)
- TMSB4X (thymosin beta 4 X-linked)
- S100A2 (S100 calcium binding protein A2)
- PTMA (prothymosin alpha)
- B2M (beta-2-microglobulin)
- RPL27A (ribosomal protein L27a)
- EIF1 (eukaryotic translation initiation factor 1)
- RPL36 (ribosomal protein L36)
- RPL38 (ribosomal protein L38)
- RPL19 (ribosomal protein L19)
- S100A9 (S100 calcium binding protein A9)
- RPS20 (ribosomal protein S20)
- GNAS (GNAS complex locus)
- KLF5 (KLF transcription factor 5)
- RPLP0 (ribosomal protein lateral stalk subunit P0)
- RPL26 (ribosomal protein L26)
- RPS11 (ribosomal protein S11)
- RPL12 (ribosomal protein L12)
- YWHAB (tyrosine 3-monooxygenase/tryptophan 5-monooxygenase activation protein beta)
- PSMA7 (proteasome 20S subunit alpha 7)
- IFI27 (interferon alpha inducible protein 27)
- RPL28 (ribosomal protein L28)
- RPS16 (ribosomal protein S16)
- RPS14 (ribosomal protein S14)
- KLF6 (KLF transcription factor 6)
- RPL30 (ribosomal protein L30)
- RPS27 (ribosomal protein S27)
- RIGI (RNA sensor RIG-I)
- RPL13A (ribosomal protein L13a)
- RPL32 (ribosomal protein L32)
- RPL35 (ribosomal protein L35)
- PPDPF (pancreatic progenitor cell differentiation and proliferation factor)
- ADIRF (adipogenesis regulatory factor)
- RPS17 (ribosomal protein S17)
- PLTP (phospholipid transfer protein)
- ATF4 (activating transcription factor 4)
- ADM (adrenomedullin)
- ABL2 (ABL proto-oncogene 2, non-receptor tyrosine kinase)
- BZW1 (basic leucine zipper and W2 domains 1)
- ARF1 (ARF GTPase 1)
- RPL17-C18orf32 (RPL17-C18orf32 readthrough)
- STC1 (stanniocalcin 1)
- MT1E (metallothionein 1E)
- RPL23 (ribosomal protein L23)
- SLC38A1 (solute carrier family 38 member 1)
- CNRIP1 (cannabinoid receptor interacting protein 1)
- MDM2 (MDM2 proto-oncogene)
- RPL8 (ribosomal protein L8)
- ATP1B3 (ATPase Na+/K+ transporting subunit beta 3)
- RPL27 (ribosomal protein L27)
- IFIT3 (interferon induced protein with tetratricopeptide repeats 3)
- MYL12B (myosin light chain 12B)
- UQCRB (ubiquinol-cytochrome c reductase binding protein)
- RPL7 (ribosomal protein L7)
- STAT1 (signal transducer and activator of transcription 1)
- RPS10 (ribosomal protein S10)
- SNAPC1 (small nuclear RNA activating complex polypeptide 1)
- ERRFI1 (ERBB receptor feedback inhibitor 1)
- HMGB1 (high mobility group box 1)
- SPINK5 (serine peptidase inhibitor Kazal type 5)
- RPL36A (ribosomal protein L36a)
- RPL7A (ribosomal protein L7a)
- RPS4X (ribosomal protein S4 X-linked)
- DDIT3 (DNA damage inducible transcript 3)
- ATP5F1E (ATP synthase F1 subunit epsilon)
- COX4I1 (cytochrome c oxidase subunit 4I1)
- RPL18 (ribosomal protein L18)
- MDK (midkine)
- DPM1 (dolichyl-phosphate mannosyltransferase subunit 1, catalytic)
- RPL5 (ribosomal protein L5)

Gene set: Digitoxin_Hs 766T
Digitoxin perturbation in Hs 766T cell line (Tahoe Therapeutics)
